Set: SLC25A21
Species: Homo sapiens
Database: Harmonizome dataset LINCS L1000 CMAP CRISPR Knockout Consensus Signatures
Description: solute carrier family 25 (mitochondrial oxoadipate carrier), member 21. SLC25A21 is a homolog of the S. cerevisiae ODC proteins, mitochondrial carriers that transport C5-C7 oxodicarboxylates across inner mitochondrial membranes. One of the species transported by ODC is 2-oxoadipate, a common intermediate in the catabolism of lysine, tryptophan, and hydroxylysine in mammals. Within mitochondria, 2-oxoadipate is converted into acetyl-CoA.[supplied by OMIM, Apr 2004] (NCBI Entrez Gene Database, 89874)
Link: https://ncbi.nlm.nih.gov/gene/89874
Set type: gene perturbation
Association: gene-gene associations by differential expression of gene A following perturbation of gene B
Measurement: gene expression by L1000 assay

Increased expression (250):
RARRES1, TARBP1, CXCL9, RPS4Y1, TLR4, CDCA4, TOX3, MYBL1, EIF1AY, NRN1, IDO1, BCL2A1, ERAP2, NAV2, JCHAIN, GABRP, CIRBP, COL4A5, TNFSF4, LIMCH1, CXCL10, DPYD, HLA-DQA1, POU2AF1, CD36,
CNTN1, TPD52, TRAF5, DMXL2, NEBL, ATP9A, CXCL11, IMPDH2, MPDZ, RPS6KA2, DNAJC12, UFM1, TNC, DDIT4, SCG5, TRIM22, TOMM20, BIK, ENPP4, HNMT, AQP9, SMARCA2, GMDS, CHAC1, MS4A4A,
ARID4B, PEG3, CSF2RB, SLC2A10, RIPOR2, MCOLN1, NR1D2, GRB10, SORL1, POSTN, ABLIM1, SPARC, HOXB6, CALD1, SNX11, ZBTB38, PJA2, ERBIN, SLC1A4, KDM5D, ASNS, KAT2B, SLC25A13, EFEMP1, RPIA,
TXNIP, RCBTB1, ELF5, LY75, LY96, GZMA, NVL, VNN1, BTBD3, FNDC3B, SVIL, THBS1, CCP110, DUSP10, PBX1, TNFRSF17, SYNE2, OSBPL3, PCGF2, LEFTY1, GBP1, KCNJ2, NNT, HOXB2, FABP4,
SNHG32, FNTA, PLN, GNG11, CCL8, CNR1, TENT5C, ADAMDEC1, PODXL, PALMD, OAT, VPS13B, RBM8A, FBXL5, CREB3L2, EIF4A2, JUN, WARS1, KRT7, VLDLR, SH3BGRL, SERPINA5, GSAP, GCA, XBP1,
KRT23, EDEM1, MCAM, OPTN, EAF2, TPM2, TIA1, ATP2A2, TSC22D3, WASHC4, RHOBTB1, NFIL3, MYO5C, SLC19A2, CMAHP, ZSCAN18, C5AR1, CD14, EPCAM, ERBB2, NRXN3, PDGFD, FYB1, ELAPOR1, PHGDH,
MPZL2, DIP2C, R3HDM2, MFSD1, SHROOM2, TMPRSS4, TMEM47, HNRNPA3, PSIP1, FMO3, USP32P2, COL15A1, AHNAK2, BTG2, FCN1, SNX1, SHTN1, PDE4DIP, SAMD4A, PSMD10, TRPS1, CXCL13, PSMB9, DERA, PPP1CB,
SLC7A1, ABI1, ARL4A, BICD1, SLF2, LETMD1, STX16, COL4A1, ERLIN1, PTGER2, CD163, RAB25, CREG1, GNAS, TMEM260, DYSF, ADGRG1, PHYH, ACYP1, CD302, GZMK, GRHL2, DEK, PGAP3, KDR,
BPHL, TCEA1, CCPG1, HSD17B8, FZD6, ELF1, GOLGA8H, G3BP1, MME, RTN3, MCTP1, ADSL, SPATS2, APOL1, SELL, DHRS9, MYH10, NOTCH2NLA, SS18L1, RASA4, C1QA, SRSF6, LYPLA1, RIPK2, GRB7,
SLC27A3, ZMIZ1, NMRK1, PLD3, SPOCK1, GIMAP4, DICER1, TRMT13, ITM2B, MAST2, PLXNC1, TSC22D1, THBS2, LYZ, ZNF512B, SNX10, BBX, MUC5B, RSRP1, C2, SLC6A14, UPK1B, P2RY13, ADH1B, LRIG1

Decreased expression (249):
CA2, SERPINE2, HPGD, TMSB15A, LTF, COCH, AKR1C2, AKR1C1, HMGCS2, TPSAB1, CA12, P3H2, NDRG1, ABCC4, UCHL1, SPR, ACAT2, TGFBI, IFI30, SLCO4A1, AK1, GATA2, DHCR7, TUBA4A, GOLM1,
IL27RA, GAL, TSPO, TLK2, GNA11, ID2, HMOX1, ABHD6, PLIN2, PKM, S100A2, PDE4A, PMM2, RBM47, SLC16A1, PTGER3, GPI, ABHD4, ELN, AURKAIP1, S100A7, PXDN, AKR1B10, CCL20, CRYBG1,
ADIRF, ODC1, S100P, FST, CES1, XIC, NPY, AGT, NKX3-1, AEBP1, CEP57, IGHMBP2, ASS1, PPARG, IFITM2, GULP1, EIF5B, NR2F6, CANT1, BGN, ANXA5, SLC2A3, PRDX2, S100A4, SCGB1D2,
SULT1C2, EZR, GRPEL1, GLA, ACOT9, LYPD3, TNFAIP8, ID3, GOLT1B, FGFBP1, C2CD2, C11orf24, IDH1, CPT1A, NEFH, MSMO1, ACD, RHOC, THBS4, SC5D, OLFM1, MCUR1, PI3, PUDP, CD320,
CENPE, UBA1, PDHA1, NEFM, LGALS13, LY6E, ISYNA1, AREG, ABCB1, QPRT, TUBB4B, CYTL1, AGPAT5, GPM6B, H2BC12, CRABP2, ALOX5AP, CCND2, SFN, SLIT2, NSDHL, H1-2, CCNF, IRAK1, GLB1L2,
CHKB, NDNF, CTNNAL1, BCAT2, DHCR24, ALDH1A2, FCGRT, TREM2, LSP1, PERP, NDUFV2, ETNK1, TNIP1, SPON1, COL6A2, HBEGF, KEAP1, TXNDC9, FDFT1, ADH5, S100A8, NRXN2, RTN2, LRPAP1, ABCD3,
RELN, HERC5, ATP1B3, IL17RB, BRD4, FDX1, REEP1, FXYD5, TMEM248, PCK1, IKZF1, NT5DC2, SPRR1A, KANK2, SMCO4, MAPT, CYB5A, AQP3, TMEM45A, IDH3A, CLTB, ME1, ABAT, ZMPSTE24, SLC2A1,
ADI1, PCCB, CHI3L2, EPHX2, LDHA, EMP3, PTGDS, MT1M, FZD2, SNRNP25, FHOD3, CPTP, RHOF, NEO1, SLC38A1, RBBP8, EMX2, HSPA4L, LGALS4, TCF3, INPP4B, PSMD12, GRP, FASTKD5, DLAT,
PANX1, PAFAH1B3, HEPH, SMC1A, VAPA, IRF7, FASTKD1, CDK11A, TAX1BP3, DCAF15, DSE, ABCG2, ARPC4, MSC, CH25H, PPP1CA, PEX3, FAF2, NUDT11, ADAM10, SLC12A7, SIRT3, NR0B1, CUL3, POLR2B,
NAT1, SLC2A6, MTMR2, MXRA7, CBR1, KRT16, MRPL34, AFG3L2, SGCB, MXD4, CNOT6, PLA2G2A, MN1, NINJ2, HEBP2, FABP5, FTH1, TNFRSF1B, ID1, APOBEC3G, CEBPA, G6PD, ACAA2, DNAJC11
